Gene list: Safingol
Species: Homo sapiens
Database: Enrichr library LINCS L1000 Chem Pert Consensus Sigs
Set type: genes differentially expressed after treatment with a drug or compound
Resource: https://maayanlab.cloud/sigcom-lincs/#/Download

Up-regulated or higher (247):
ABCA3, ACP5, ACTL6A, ADAMDEC1, ADGRE5, AGRN, ALOX5, AMIGO2, AOC1, AP2M1, AP2S1, ARAP2, ARHGEF4, ARL4A, ARNT2, ATOX1, ATXN10, AXIN1, BANK1, BCAM, BIRC3, BUB1, C1QA, C1QB, CCL13,
CCL18, CCL19, CD27, CD40, CD81, CDC42, CDC42EP4, CDCA4, CDR2L, CENPE, CHMP4A, CHST2, CIAO3, CKS1B, CKS2, CLC, CLEC10A, CLIC2, CLU, CNNM3, CNOT3, COQ2, CORO1B, CPA3, CRIP2,
CSF2RB, CST6, CUTA, CXCL13, CXCL2, CXCL3, CXCL9, CYCS, CYP1B1, DCK, DCUN1D1, DDAH1, DEPP1, DEPTOR, DIPK1A, DNASE1L3, DNASE2, DPYD, DRAM1, DUSP5, ECT2, EFEMP1, EIF3B, ENPP2, ERF,
FGFR2, FKBP4, FOLR1, FSCN1, FSD1, G6PD, GANAB, GBP1, GJA1, GNG11, GPER1, GPR17, GRIA2, GSTP1, GTF3A, GZMK, HDGFL3, HES1, HLA-DPA1, HLA-DPB1, HLA-DQB1, HLA-DQB2, HMGA1, HNMT, HPGD,
HSPA4, HSPH1, IARS2, ID1, ID3, IDO1, IL7R, IRF8, ISOC2, ITGA3, ITGAE, JADE2, JCHAIN, KCNJ16, KCNK3, KIF14, KRT18, KRT7, KRT81, LAMP3, LIF, LIMCH1, LMO4, LRP12, LSM5,
LXN, LY96, MAD2L1, MAPKAPK3, MCM5, MCTP1, MDFIC, MET, METRN, MIOS, MRPL9, MRPS16, NCKAP1, NEK2, NELL2, NME3, NME4, NOTCH3, NOX4, NR2F1, NR3C1, NRP1, NTS, NUP85, OBSL1,
OGFOD3, OLFM4, ORC1, P2RY14, P4HTM, PACSIN2, PALM, PDE8B, PDGFC, PDGFRA, PFKL, PFKP, PGAM1, PIK3CA, PLA2G4A, PLAU, PLK1, PLOD2, PLSCR3, PLVAP, PMP22, PNKP, POLR2D, POP7, POSTN,
POU2AF1, PPA1, PPOX, PRDX4, PRMT1, PRSS8, PSMD14, PTPRK, RAB9A, RAD23B, REG3A, RELB, RGS13, RNASEH2B, RNF167, RNF6, RRAS, SCEL, SEC24A, SEMA3F, SEMA4C, SEPHS1, SEZ6L2, SFTPB, SFTPC,
SFTPD, SLC25A1, SLC37A4, SLC39A1, SLC3A1, SLC5A6, SLC7A5, SMAD6, SOCS2, SORBS3, SOX9, SSBP2, STUB1, TAGLN2, TAX1BP3, TCL1A, TESK1, TFAP2A, TFPI2, TGFB1, TGM2, TIE1, TMEM100, TMEM106B, TMEM187,
TNS3, TPD52, TPSAB1, TPSB2, TRAF4, TRIM28, TSC22D1, TSPAN12, TSPAN4, TSPYL5, TXNDC9, UBE2I, UBE2M, UBE2S, VCAM1, VEGFA, VOPP1, WASF1, XCL1, YME1L1, ZMIZ2, ZNF586

Down-regulated or lower (247):
USP9Y, PROM1, FN1, AFP, SNAI2, C9, LMCD1, ITGA6, G0S2, ZBTB20, APOB, SOX10, NPIPB3, CLEC11A, LAMP5, RHOBTB3, ASRGL1, ACAD8, LONP2, SELL, CASP7, CREB1, PPARG, GOLT1B, GAS1,
NFATC3, TSPAN8, PLP1, FCGBP, TMEM63A, TFF3, S100P, KRT5, CD99, ADCY1, SNAP25, MPZ, TCTN2, PHLDA1, PIP, GSTM3, CEACAM5, STEAP1, COLEC12, QPRT, LEF1, ATP6V1D, UPK1B, KLF2, TTR,
PDZK1, ANG, MBP, SPRY1, MLXIP, VSNL1, ADM, THBS2, HOMER2, ADH5, GPC3, PEG3, CASP10, TGFBR3, NAP1L2, GDF15, GAS7, MORC4, GPNMB, CXCL14, CAPN3, NBPF10, ABLIM1, CAPRIN2, IFI27,
STAR, SELENOP, SERPINF1, SIK1, LAPTM5, HSP90AA1, SERPINB5, IL1RN, REEP1, KRT14, GLTP, IKZF1, ITPKB, LRRC37A3, RAB40B, COL14A1, TMSB15A, ENPP1, SYNM, LY6E, ATP1A1, VTCN1, KDM7A, TAC1, MAST4,
TMEM230, RBP1, FGF13, RABGGTB, GREB1, CXCL8, ATP1A2, SLC2A3, ASS1, SCG2, ABHD2, SLN, SCG5, SERINC5, DDX3Y, ST3GAL6, ZNF652, CD164, IFI6, APOH, PPP3CA, HS3ST1, APOA2, VNN1, RET,
MAGEA3, SESN1, ACTA2, C4BPB, FBXW2, SERPINA5, ORM1, CEACAM7, ARG1, ATP8B1, CFI, PIPOX, CALCA, RELN, BEX4, SERPINB2, TCN1, KDM5D, PSAT1, PLA2G2A, PKP2, JARID2, COLEC11, AGTR1, TNFRSF10B,
ADGRG2, MTUS1, HBB, OXA1L, APOA1, PERP, NRIP3, NECAP1, ADAT1, SORL1, SYT1, SLC2A10, MN1, FGFR1, VAT1, SERPINA3, CCNG1, APOD, PLEKHB1, FABP4, FKBP14, FMOD, LCN2, GSDMB, NCALD,
AQP3, SCD5, RCAN2, C1QTNF3, CD9, PDZD2, AEBP1, RNFT1, HMOX1, DLK1, COL15A1, RBM34, MIA, DHRS2, GASK1B, PXDN, ACKR3, CLDND1, AHSG, PDLIM3, NRCAM, TUBB2B, MGLL, RSAD2, ALB,
AGT, CAPN2, RPS4Y1, PHIP, DKK3, ATRX, MDK, MERTK, ITIH2, A2M, ALDH1A1, TUBB2A, F2RL1, LAMB1, SNCA, MAOB, TMEFF1, GOLGA8H, CES1, PRPF4, YPEL5, ARHGEF40, SLC26A2, GAD1, ITM2C,
C2CD2, ADAM23, WLS, S100A8, OPHN1, MYLK, TFF1, SERPINC1, SRPX, MFAP4, MFAP2, DDX21, DDIT3, NOTCH2NLA, STK10, ETNPPL, TF, SPP1, SMPX, THBS4, IL11RA, PLLP
